Organism: Homo sapiens
Source: Harmonizome dataset Carcinogenome Chemical Perturbation Carcinogenicity Signatures
Set type: small molecule perturbation
Association: gene-small molecule perturbation associations by differential expression of gene following small molecule perturbation
Measurement: gene expression by L1000 assay

Increased expression (234):
UBE2L6 PRR15L CBR1 FOXO4 LRP10 CHN1 TIMP2 ABHD6 NUDT9 ST3GAL5 MLLT11 XPNPEP1 DRAP1 HERC6 USP6NL CHMP6 DNM1 RPL39L ADRB2 ABHD4 RELB C2CD2 VPS28 EPHA3 INPP4B
UBQLN2 ALDOC HS2ST1 MVP MAGED2 SNAP25 CDPF1 PPARG GFOD1 MYC FZD7 P4HA2 APBB2 LGMN TWF2 TUBB6 POLD4 DHRS7 RRAGA IER3 VAT1 WBP1L CDKN1B SKIC2 CCL2
PRCP TNFRSF21 SRC DUSP6 TAC4 NUCB2 CGRRF1 PLA2G15 EDNRA DENND2D MMP14 FNDC4 GATA2 DYNLT3 CALCB SCYL3 H2BC12 TM4SF20 AARS1 CARMIL1 KIF3C FAT1 ANO10 NECTIN2 ACOT7
ARHGEF17 ACOT9 PDGFRB VPS33A BNIP3L MAGEH1 NME7 PRND OLFML3 TXNRD1 MMP2 OLFML2B TMEM35A INTS3 TCEA2 HSD17B10 OTUB2 CAV2 IGFBP4 ARFIP2 RHOF PECR TBX2 CKLF-CMTM1 SCN1A
NTRK1 KIAA0319 RBKS ZNF589 IGF1R CIB2 GJA4 ABCG2 IRS1 OLAH PSMA5 GPATCH8 SYNGR3 BEST1 FPGT TMEM135 CXCL5 CLPTM1 CYP26B1 OSR2 CYP11B2 EPS8L3 CCDC68 PTPN12 PIGH
SLC39A6 ICAM1 RUVBL1 SNX7 KCTD5 PGAM4 ADGRG1 GNAI2 SLC49A3 LPAR2 NDRG3 ATP6V1G2 TBX4 NEFH VGLL4 DNM3 MMD SLC7A10 ID3 IFI35 RGN SRD5A2 TNFSF12 GPR162 FSCN1
PHF24 HIF1A DDB2 ORMDL2 JADE2 MNAT1 JAK1 GDPD2 CLTB ASAP3 EIF4EBP1 DOCK3 PEX6 RPL8 OLFML2A SULT2B1 H1-0 DAG1 ADGRF1 TMED10 CYP2A13 SLC17A7 TBC1D16 KCTD7 CNN3
COL1A1 TIMP4 SSR3 NUTF2 RPRM DPM1 DFFA SUCO CST4 LRRC42 NDN BBC3 TSPAN15 GCNT3 FXYD7 TMC7 EGR1 DNAJC15 ALOX15B LXN CSGALNACT1 SLC5A1 YTHDF1 STXBP1 IGF2BP2
FKBP10 SOCS2 UNC93B1 RAB6B ARL4A ARL3 CCR6 GNB5 NFE2L3 NEU2 CSF2 MDFI CNTN1 DENND5B LINC02762 GLT8D2 IFI6 SOX9 COBL MAPT TMEM100 ROBO3 NXPH4 GLRX YIF1B
CST1 SLC22A3 TBPL1 ELAVL4 MUC3B TMEM156 SH3BP1 S100A4 KIFC3

Decreased expression (178):
SLC5A6, ADI1, TCERG1, ISOC1, CNDP2, CD320, SUV39H1, FAIM, KEAP1, CCNB2, DCK, FASTKD5, SACM1L, TCTN1, SPAG4, NFKBIA, ACAA1, TARBP1, FBXL12, CCNA2, LOC124907782, DDX3Y, TLCD3A, PSMG1, TATDN2,
STAP2, GNAS, HERPUD1, DERA, NUP85, SLC25A13, PLOD3, TMEM109, ETS1, BCL7B, ECH1, PHKA1, RPIA, PSMD2, HADH, FBXO7, MSRA, NNT, CCNB1, MELK, CASC3, SOAT2, SPAG7, ATF5, PLK1,
KLHL21, GLOD4, FIS1, CEBPD, GTPBP8, OXA1L, CASP3, ABHD14A, SETMAR, PIP4K2B, ABL1, PMM2, FCHO1, POLE, MRM3, FOXM1, CDK1, TARBP2, POLE2, MPHOSPH10, PGM1, XRCC3, TROAP, DNMT1, HMGN2,
CDC25B, ANAPC2, SLC35B1, ZBTB35, LRRC41, ECD, MAPKAPK5, CARS2, SNX11, GNPDA1, FIP1L1, CDK4, BIRC5, AUNIP, SERPINA1, CYREN, FMR1, SLC25A38, CRELD2, DUS1L, RABL6, FAM174C, NUP133, UGT2B17, CNNM3,
CDCA8, EIF4G1, HJURP, IDE, MOCS2, RBX1, ICE2, ITGAE, CAPNS1, RCC1L, HTATSF1, ACYP2, ZNF586, EXO1, KCNG2, KRI1, GYS1, CDC20, TDP1, MTA1, TMEM97, SETD1B, AURKB, ORC6, PHF2,
NEK4, KRT13, ASGR2, GTSE1, FBXO5, TAF9B, THAP7, CHAF1A, CHI3L1, SHMT1, PRKRIP1, POLDIP2, NDUFA7, NUP62, GINS3, TMPO, ELOA, COPS7A, PILRB, ZDHHC11B, PPIE, RBM14-RBM4, PLK4, POLR1B, UGT2B15,
F8A2, CDC25A, RAD54L2, ANKRD10, NUDT15, SEMA4A, ASF1B, GADD45B, FASTK, GEMIN4, SPAG5, CTSL, CPSF7, DUT, MYBL2, FAM149A, ABT1, PANK4, FAM193A, PROS1, FKBP5, CEP85, SNRNP27, MCCC1, DNASE1L1,
YKT6, TYK2, TBC1D17

Set: CRCGN008_HEPG2_24H:K12
vorinostat 0.63 um perturbation at 24 h in HEPG2 (Carcinogenome)
